Silenced gene: DHTKD1
Species: Homo sapiens
Database: CM4AI KOLF21J CRISPRi Gene Perturbation Atlas, Harmonizome

Up-regulated genes (197):
GOLGA8K, CCL25, ANKRD40, ZNF485, C2CD4D, ITIH2, SMIM45, TTC12, FBXO40, PADI1, GATA6, TMPRSS7, LTN1, NUTM2B, NNMT, TYK2, OCSTAMP, S100B, OR5B2, PDCD6, IRAG2, SLC22A13, CFAP99, CLK3, ACKR2,
RAB6C, TAL1, C10orf53, SASH3, RNF227, SLC22A7, TMED3, MMRN1, CBLN3, OLIG3, PTGER4, ARL4C, TNIP3, ZNF843, DEFB108B, HBM, IL19, SLC35D3, RPEL1, SLURP2, SMARCA2, TPPP3, PCDHGB5, AK4, DRC7,
MMP12, TMEM217, GRM6, CNR2, H3-5, AGXT2, MAB21L2, VWA1, RAMP3, RNPC3, HCRTR1, DUSP29, ZAN, GREP1, ACKR5, BCL2A1, TBX1, GFRA4, AWAT1, GRB7, OR9Q1, BLNK, CCNA1, FAM90A11, P2RX5,
PLA2G4E, FOXD1, RCE1, CRYBA1, CYP2A13, GJC2, LPO, WNT7A, ANGPTL3, SPTAN1, GPRIN3, CYSLTR1, NUDT4B, PRCC, MAGEA9, FOXG1, CST4, SULT6B1, OR1R1, CDH17, ADAMTSL5, ASPH, ASIC5, SCEL, PARP16,
SPEM2, ECRG4, MUSK, PROC, GJA9, TMTC4, OR14A2, PNMA3, CSTL1, CNGB1, GPR55, IL12RB1, GSTA2, SCNN1B, PPP1R14C, EN2, GLG1, MTG1, NECAP1, XKR3, MRGPRE, ZC2HC1B, TUB, APOH, HAS1,
GASK1B, FNDC8, WEE2, ISM2, CRHR2, TG, SMIM21, MDFIC2, SPMIP10, DDX53, CAPNS2, FCN3, ITGB3, LRRC63, SCAMP5, B4GALT4, PALD1, ADRB3, CYP2R1, SHISA8, PRR23B, TXLNB, COL22A1, ZNF683, MGST2,
MYMK, OR5H2, SH3TC2, CCNI2, BSX, CYP4A22, RGL4, FLNC, CYLC2, CIMAP1B, AQP7, RTN4RL1, ERAP2, ZNF208, TARM1, ENPP7, CHAT, BCR, CLEC5A, CALHM5, C1orf232, NPIPB8, SLA, CYFIP2, CSAG2,
ATP1A3, GJB1, IZUMO1, RGS21, ARHGEF10, CELF3, MFAP5, LRRC8B, FAM50A, FABP12, CCDC198, QTGAL, NHLRC4, RAB19, RAPSN, ZDHHC8, OR52E4, POU3F3, H2BW2, COXFA4L2, PSMA5, RNF168
